Organism: Mus musculus (genes given as human orthologs)
Source: Harmonizome dataset RummaGEO Gene Perturbation Signatures
Set type: gene perturbation
Association: gene-gene perturbation associations by differential expression of genes across RNA-seq samples from NCBI GEO
Measurement: gene expression by RNA-seq

Increased expression (1313):
ABCA1, ABCB10, ABHD13, ABHD17A, ABHD17B, ABHD17C, ABTB2, ABTB3, ACBD3, ACBD6, ACTN1, ACTR5, ACVR2A, ADAM12, ADAMTS2, ADAMTS8, ADCY2, ADGRA3, ADGRE5, ADGRL2, ADIPOR1, ADNP, ADRA1B, ADRA1D, ADRA2C,
ADRB1, AEBP1, AEBP2, AFF1, AFG2B, AGAP1, AGAP3, AGFG1, AGGF1, AGPAT3, AGPS, AGRN, AHCYL1, AHCYL2, AHR, AJUBA, AK4, AKIRIN1, AKIRIN2, AKT1, AKT1S1, ALYREF, AMFR, AMIGO1, ANKIB1,
ANKLE2, ANKRD13A, ANKRD13B, ANKRD40, ANKRD50, ANKRD54, ANKS6, ANO8, AP2A1, AP2A2, APBA1, APLP1, APP, ARF3, ARF5, ARF6, ARFGEF2, ARHGAP10, ARHGAP21, ARHGAP23, ARHGAP31, ARHGEF1, ARID1B, ARIH1, ARL2BP,
ARL5A, ARL8A, ARMC5, ARRDC3, ARRDC4, ASAP1, ASAP2, ASB1, ASF1A, ASXL1, ATG2B, ATG3, ATMIN, ATOSB, ATP10A, ATP11A, ATP13A2, ATP13A3, ATP1A1, ATP2A2, ATP2C1, ATP8B2, ATP9A, ATRNL1, ATXN2L,
AXIN1, BAG1, BAG6, BAHD1, BASP1, BBC3, BCAR1, BCL7C, BEGAIN, BHLHE22, BICD2, BLOC1S4, BMI1, BMP1, BMP2, BMP6, BOD1, BPNT2, BRAP, BRD1, BRF1, BRPF1, BRPF3, BTBD1, BTBD2,
BTBD6, BTG3, C11orf96, C1GALT1, C1orf198, C2CD2, C2CD2L, C3orf80, C5orf24, C8orf82, CAAP1, CAB39, CABLES2, CACHD1, CACTIN, CACUL1, CADM4, CADPS2, CALR, CAMSAP2, CANT1, CARM1, CASC3, CASD1, CBFB,
CBX4, CCDC102A, CCDC117, CCDC3, CCDC71L, CCNI, CCNL1, CCNY, CCNYL1, CDAN1, CDC50A, CDC73, CDH11, CDK13, CDK16, CDK17, CDK19, CDK2AP1, CDK5R1, CDK9, CDKN1C, CDR2L, CDS2, CDYL, CEBPA,
CEBPB, CEBPD, CEBPG, CEP104, CEP170B, CEP85L, CERK, CHD1, CHIC2, CHMP7, CHPF, CHST2, CHSY1, CHSY3, CILP2, CITED2, CKAP4, CLASRP, CLINT1, CLK2, CLPTM1, CLPTM1L, CLSTN1, CMAS, CMIP,
CNKSR3, CNOT11, COG1, COG3, COL11A2, COL12A1, COL16A1, COL1A2, COL3A1, COL4A1, COL4A2, COL4A5, COL5A1, COL5A3, COL6A2, COLGALT1, COQ2, CORO2B, CPD, CPEB2, CPNE2, CPOX, CREBZF, CRIM1, CRK,
CRLF1, CRLS1, CROCC, CRTAP, CRY1, CRYAA, CSGALNACT2, CSNK1E, CSNK1G2, CSNK1G3, CSPG4, CSRP1, CTBP1, CTDNEP1, CTDP1, CTF1, CTNNB1, CTNNBIP1, CUEDC1, CUL3, CX3CL1, CXCL14, CXCR4, CYRIB, CYTH1,
DACT1, DACT3, DAPK3, DAZAP1, DCAF10, DCHS1, DCLK3, DCTN1, DCUN1D5, DDAH1, DDIT4, DDX51, DENND2A, DENND5A, DENND6A, DESI2, DEXI, DGKD, DGKZ, DHX16, DHX32, DIP2A, DIP2C, DIPK2A, DIS3,
DLG1, DLGAP4, DLK1, DMPK, DMWD, DNAAF5, DNAJC21, DNAJC25, DNTTIP1, DOCK8, DOK4, DPP8, DPY19L1, DSC2, DUSP2, DUSP4, DUSP5, DUSP7, DVL1, E2F4, EBF4, EDEM1, EEIG2, EFHD2, EFNB1,
EGLN1, EGR4, EHD1, EI24, EID2, EIF2AK3, EIF2B5, EIF3B, EIF5, ELAVL1, ELF1, ELF4, ELL2, EMILIN2, EML4, ENDOG, ENHO, ENTR1, ENTREP1, ENTREP2, EPB41L1, EPB41L4B, EPHB3, EPHB4, EPN1,
EPOP, ERBB2, ERF, ERFE, ERLN, ERRFI1, ESPN, ESYT2, ETNK1, EVI5, EVL, EXOC3L2, EXT1, EXT2, FAF1, FAM107B, FAM110D, FAM117B, FAM120A, FAM149A, FAM168B, FAM174A, FAM181B, FAM193B, FAM20C,
FAM219A, FAM78B, FAM89A, FAM89B, FAM8A1, FAM91A1, FANCE, FARP1, FBN1, FBRSL1, FBXL14, FBXL17, FBXL3, FBXL7, FBXO28, FBXO33, FBXO45, FBXW11, FBXW8, FCMR, FEM1A, FEM1B, FGF1, FGFRL1, FGL2,
FHIP2A, FLNA, FMNL3, FMR1, FOXC1, FOXC2, FOXD2, FOXD3, FOXF1, FOXJ2, FOXK2, FOXM1, FOXO1, FOXO6, FOXP4, FRAT2, FURIN, FUT8, FXR2, FYN, FZD1, FZD8, FZD9, GALNT1, GALNT10,
GALNT11, GALNT2, GAREM1, GAS1, GAS2L1, GAS6, GATA2, GATAD2A, GCH1, GCLC, GCLM, GDPD3, GET4, GID4, GIT1, GLRX5, GLS, GLUD1, GNA12, GNAI1, GNAI2, GNB2, GNG4, GNS, GOLM2,
GOLPH3, GOPC, GPATCH3, GPC1, GPR153, GPR27, GPT2, GRAMD1A, GRAMD4, GRB2, GRIA1, GRIK5, GRIN2D, GRK2, GRK6, GRSF1, GSE1, GSK3A, GSPT1, GSR, GTF2IRD1, GTPBP1, GXYLT1, H1-10, HABP4,
HCAR1, HCCS, HDAC2, HDAC6, HDGFL3, HECA, HECTD3, HERPUD2, HES1, HGSNAT, HIC1, HIF1A, HIPK3, HLX, HNRNPAB, HNRNPD, HNRNPL, HNRNPLL, HNRNPU, HNRNPUL1, HOMER1, HOMER3, HOXD3, HOXD8, HOXD9,
HR, HRAS, HS2ST1, HS6ST1, HS6ST3, HSD17B8, HSPA4, HTRA1, ICMT, ID4, IER5, IER5L, IGFBP4, IGFBP7, IL17D, ILRUN, IMPDH1, ING2, INHBB, INO80B, INPP5A, INTS15, IPMK, IPO9, IPPK,
IRAK1, IRF2BP1, IRF2BP2, IRF2BPL, IRGQ, IRS2, IRX3, ISCU, ISG20L2, ISOC1, ITGA3, ITGA9, ITGAV, ITGB1, ITGB5, ITPK1, ITPKC, ITPRID2, JAG1, JAG2, JAK2, JAK3, JDP2, JOSD1, JPH2,
JUND, KAT2A, KBTBD2, KCMF1, KCNA3, KCNC3, KCNJ4, KCNK2, KCTD3, KCTD5, KCTD6, KDM1A, KDM4B, KHDRBS1, KHDRBS3, KHSRP, KIAA0513, KIAA0930, KIAA2013, KIF13A, KIF1B, KIF7, KIFBP, KIFC3, KLF16,
KLF3, KLHDC10, KLHDC2, KLHL2, KLHL21, KLHL42, KLHL5, KMT2D, KMT5A, KPNA4, KRAS, KRT1, LACTB, LAMA5, LAMC1, LAMP1, LARP1, LARP1B, LATS2, LDB1, LEMD2, LEMD3, LETM1, LIN54, LMNB1,
LMO2, LMTK1, LONP1, LORICRIN, LOX, LPCAT1, LPCAT4, LRFN4, LRIG1, LRIG2, LRP10, LRP3, LRP5, LRRC47, LRRC59, LRRC8B, LRRN2, LSM14A, LTBP1, LTBP3, LTBP4, LZTS2, LZTS3, MACO1, MACROD1,
MACROH2A1, MAFA, MAFB, MAFF, MAGI3, MAN1A1, MAN1A2, MAN1B1, MAN1C1, MAP10, MAP1LC3A, MAP2K2, MAP3K10, MAP3K11, MAP3K20, MAP3K3, MAP3K5, MAP3K6, MAP3K7, MAP4K3, MAP4K5, MAP7D1, MAPK1, MAPK14, MAPK8IP1,
MAPKAP1, MAPKAPK2, MARCHF8, MARCKS, MARCKSL1, MARK1, MARK2, MARK3, MARK4, MARVELD1, MASP2, MAST2, MAZ, MBD2, MCL1, MCUR1, MED14, MEF2A, METRNL, MEX3C, MEX3D, MFHAS1, MFSD12, MFSD6, MGAT2,
MGAT4B, MIA2, MIB2, MICAL2, MICALL1, MICALL2, MICU2, MID2, MINDY2, MINPP1, MIPEP, MLEC, MLLT1, MMP14, MMP15, MOB1A, MOCS3, MOGS, MORC2, MOSMO, MPRIP, MRPS30, MRS2, MSL2, MSRB1,
MTA1, MTARC2, MTCH1, MTCL2, MTMR3, MTRF1L, MTSS2, MVB12B, MXI1, MXRA7, MYBPC3, MYCN, MYH7B, MYO10, MYPOP, NAA30, NAB1, NAB2, NACC1, NBL1, NCBP2AS2, NCK2, NCKAP1, NCOR2, NDST2,
NECTIN3, NEK9, NENF, NEO1, NETO2, NFATC1, NFIL3, NFIX, NGEF, NIBAN2, NIPA2, NKD1, NOC2L, NOP9, NOTCH4, NPAS1, NPAS2, NPLOC4, NPR2, NPTX2, NPTXR, NR2F6, NRARP, NRIP1, NRTN,
NSMAF, NSMCE4A, NT5C1A, NTN1, NTN4, NUDT3, NUDT4, NUMBL, NUS1, OAF, OBSL1, OCEL1, OGDHL, OGFRL1, OLFM1, ORAI1, OSBP, OSBPL11, OSBPL8, OTOA, OTUD1, OTUD3, OTUD5, OTULIN, OXR1,
OXSR1, OXTR, P3H3, P3H4, PABIR1, PABPC1L2B, PABPN1, PACS1, PACS2, PALS2, PANK2, PANK3, PARD3, PARP12, PATZ1, PAXBP1, PAXIP1, PCBP1, PCDH1, PCDH7, PCGF3, PCNX3, PDCD6IP, PDE8A, PDP1,
PDZD8, PEDS1, PELI1, PELO, PEX6, PGP, PGRMC2, PHC2, PHF1, PHF10, PHF13, PHLPP1, PI4K2A, PIAS2, PIEZO1, PIGM, PIK3CB, PIM3, PINK1, PIP4P1, PIP5K1C, PITHD1, PITPNA, PITX3, PKD1,
PKD2, PKDCC, PKDREJ, PKN1, PKN2, PLA2G12A, PLCB3, PLCG1, PLEKHA3, PLEKHA8, PLEKHF2, PLEKHG3, PLEKHH1, PLEKHH3, PLEKHM2, PLK3, PLPP6, PLVAP, PLXNA1, PLXND1, PMEPA1, PNRC1, POC1B, PODXL2, POFUT4,
POGLUT3, POLG, POLR2M, POMGNT1, POSTN, POU3F1, PPFIA1, PPM1A, PPM1B, PPM1D, PPP1R12C, PPP1R13B, PPP1R13L, PPP1R2, PPP1R37, PPP2CA, PPP2CB, PPP2R5A, PPP2R5E, PPP3CA, PPP3CC, PPP4R3A, PPP6R1, PPTC7, PRAG1,
PRDM4, PRICKLE1, PRKACA, PRKAR2A, PRKCA, PRKCI, PRKD1, PRMT6, PRR7, PRRX2, PSIP1, PSME3, PTGES2, PTH1R, PTMS, PTOV1, PTP4A1, PTPDC1, PTPN9, PTPRA, PTPRM, PTPRS, PTX3, PXDC1, PXK,
PXN, PYGO2, QKI, RAB10, RAB11FIP3, RAB11FIP5, RAB12, RAB15, RAB21, RAB22A, RAB24, RAB2A, RAB3IP, RAB43, RAB5A, RAB5IF, RAB6A, RABEP1, RAC1, RAC3, RAD23B, RALA, RALGAPA1, RALGDS, RAP1B,
RAP2A, RAPGEF2, RARA, RASA1, RASD2, RASSF3, RB1, RBM15B, RBM17, RBPMS, RCAN3, RCBTB1, RCC1L, RCC2, RCOR1, RDH10, RELA, REPS1, RET, RETREG2, RFK, RFNG, RFTN1, RFXAP, RGL2,
RGMB, RHBDF1, RHBDL3, RHOB, RHOBTB3, RHOQ, RHOU, RIOX1, RMND5A, RNF10, RNF103, RNF11, RNF111, RNF126, RNF130, RNF145, RNF166, RNF187, RNF19B, RNF217, RNF220, RNF223, RNPEPL1, RPRM, RPS6KA1,
RPS6KA2, RPTN, RRAGC, RRAS, RRAS2, RRS1, RTN3, RTN4, RTN4R, RTN4RL2, RUFY1, RUSC2, RXRA, RXRB, RYK, SAC3D1, SAMD1, SAMD4B, SANBR, SAP30, SAP30L, SART1, SAV1, SBF1, SBF2,
SBK1, SCAF4, SCAND1, SCAP, SCARA3, SCLT1, SCN1B, SCN5A, SCRIB, SCX, SDC3, SDHAF1, SEC24B, SEC63, SELENON, SELENOO, SEMA3F, SEMA6B, SEMA6C, SENP2, SENP6, SEPTIN5, SERTAD4, SESN2, SFT2D3,
SGPP1, SH2B3, SH3RF3, SHB, SHC2, SHE, SHF, SIAH1, SIAH2, SIDT2, SIK1, SIK3, SIPA1, SIPA1L2, SIRPA, SIX2, SKI, SLAIN2, SLC12A2, SLC15A4, SLC16A1, SLC1A5, SLC22A4, SLC25A23, SLC25A33,
SLC30A1, SLC30A4, SLC30A5, SLC30A9, SLC35A3, SLC35E1, SLC35E3, SLC39A3, SLC44A1, SLC45A4, SLC49A4, SLC4A3, SLC7A5, SLCO3A1, SLK, SLMAP, SMAD1, SMAD4, SMAD6, SMAD7, SMAP1, SMAP2, SMARCA5, SMARCD2, SMARCD3,
SMG8, SMO, SMTN, SMURF1, SNIP1, SNRK, SNX18, SNX25, SNX9, SOBP, SOCS1, SOCS5, SORT1, SOS2, SOX13, SOX17, SOX21, SOX4, SOX9, SP3, SPAG9, SPATS2, SPG7, SPINDOC, SPNS2,
SPPL3, SPRED1, SPRED2, SPRY1, SPSB1, SRC, SRF, SRM, SRRD, SRSF1, SRSF4, SRSF6, SRSF9, SRXN1, SSBP4, SSX2IP, ST7, STIM2, STIMATE, STK35, STK39, STK40, STRIP1, STRN3, STRN4,
STT3B, STX2, STXBP5, SUDS3, SUSD6, SUV39H2, SUZ12, SYAP1, SYMPK, SYNM, SYNPO, SYS1, TADA2B, TAF10, TAF4, TAF4B, TAF5, TAF5L, TAMALIN, TAPT1, TBC1D1, TBC1D10B, TBC1D20, TBC1D2B, TBC1D9,
TBKBP1, TBX1, TBX2, TCF15, TCF3, TCF7, TCF7L1, TDRD7, TENM3, TENT2, TENT4A, TENT4B, TESC, TESK1, TFDP1, TGFB1, TGFBR2, THAP12, THBS1, TIMM29, TIMP2, TLCD4, TLE4, TLE5, TLN1,
TLNRD1, TM7SF3, TM9SF3, TMCC2, TMED2, TMED7, TMEM131, TMEM158, TMEM160, TMEM165, TMEM184B, TMEM200B, TMEM238, TMEM248, TMEM259, TMEM260, TMEM271, TMEM45A, TMEM64, TMEM65, TMPO, TMSB10, TNFRSF11A, TNKS2, TNRC18,
TNS3, TOB1, TOMM40, TOMM70, TOP2B, TOX2, TP53RK, TPBG, TPRG1L, TRABD2B, TRAF4, TRAK1, TRAPPC10, TRAPPC14, TRAPPC8, TRIM27, TRIM3, TRIM44, TRIM59, TRIM62, TRIM8, TRPC1, TRPC4AP, TSC22D2, TSPAN5,
TTC19, TTC7A, TTC7B, TTC9, TTLL11, TTYH3, TUSC1, TUSC2, TXNDC11, TXNDC5, TXNRD1, TXNRD3, TYRO3, TYSND1, U2AF2, UAP1, UBAC1, UBASH3B, UBE2J2, UBE2M, UBE2O, UBE2Q1, UBE2Q2, UBE2S, UBE2Z,
UBFD1, UBL3, UBQLN1, UBR5, UBXN2A, UGCG, UHMK1, ULK2, UNC119B, UPF1, URI1, USP1, USP12, USP19, USP25, USP48, USP7, UST, UVRAG, VAC14, VAPA, VAPB, VARS1, VASP, VCF1,
VEGFA, VGLL2, VHL, VKORC1L1, VPS26B, VPS54, WAC, WAPL, WHAMM, WHRN, WNT11, WNT4, WRNIP1, WSB2, WTIP, WWC2, WWTR1, XIRP1, XPO6, XXYLT1, YARS2, YBX1, YBX3, YIPF4, YRDC,
YTHDC1, YTHDF1, YWHAB, ZBTB22, ZBTB46, ZBTB7A, ZC3H14, ZCCHC2, ZCCHC24, ZDHHC18, ZDHHC3, ZDHHC5, ZDHHC7, ZDHHC8, ZDHHC9, ZFAND5, ZFP36L2, ZFPM1, ZFTA, ZGPAT, ZNF12, ZNF219, ZNF282, ZNF384, ZNF532,
ZNF598, ZNF622, ZNF703, ZNF746, ZNF768, ZNF771, ZNF777, ZNF787, ZNRF1, ZNRF2, ZSWIM4, ZSWIM8, ZXDC

Decreased expression (263):
ABHD14B, ABHD6, ACTB, ACTG1, ADCK5, AKAP9, AMER1, AMT, ANKRD1, ANO4, ANXA4, APH1A, ASAH2, ASB14, ATP6V0E2, ATXN1, B9D1, BABAM2, BAIAP2L1, BBX, BEST1, BGN, BHLHE41, BICDL2, BIRC5,
BPTF, BRD3, C1orf162, C1orf216, C20orf173, CACNA1E, CBR4, CBX1, CBX3, CCDC146, CCDC163, CCDC169, CCDC191, CCDC30, CCDC69, CCDC83, CCNB1IP1, CCND1, CD3D, CDC26, CEP112, CEP290, CFAP20, CHD9, CLN3,
CNPY4, CNTRL, COX7A2L, CREBRF, CSTPP1, CWC27, DDHD2, DHDH, DHFR, DHODH, DHTKD1, DNAJA1, DRAXIN, DUSP3, ECHS1, ECI2, EEF1A1, EEF1G, EIF2A, EIF3E, EIF3H, EIF4B, ENC1, EPCIP, ERP29,
ETFBKMT, FADS6, FAS, FBXO44, FBXO8, FILIP1L, FXYD4, GARIN4, GEMIN8, GIN1, GINS2, GLI4, GPBAR1, GYG1, H3C13, HAUS1, HCFC1R1, HDX, HEXIM1, HMOX2, HNRNPDL, HSF2, HSP90AB1, HSPA8, HSPD1,
IFT74, IGBP1, IGF2BP3, ISM2, KCNC1, KLF7, KLHL3, KMT2E, KYAT3, LENG9, LMBRD2, LOC124904660, LRP2BP, LRRC71, LSMEM1, LUC7L3, MAPK10, MAPK8, MARF1, MATCAP2, MBLAC2, MCMDC2, METTL23, MGARP, MIIP,
MILR1, MNS1, MOB3C, MRNIP, MRPS9, MSI2, MTERF4, MTFMT, MUC6, NAA16, NEBL, NECAB2, NEMF, NEXN, NIPAL2, NKIRAS1, NME7, NMRK1, NMT2, NOL3, NPM1, NPPC, NRAS, NSDHL, NSMCE2,
NUDT13, OAT, OCSTAMP, OPN1SW, OSCP1, OSGIN1, PARP2, PAX3, PCBP2, PCDH11X, PCDHGC4, PCLAF, PCNP, PDCD4, PDE7B, PFAS, PFDN5, PGM5, PHLPP2, PIR, PKD1L3, PLAU, PLCXD3, POLG2, POLR3K,
PON3, PPCDC, PPM1K, PRIM2, PRLR, PROCA1, PRODH, PRRC2C, RAD9B, RAPH1, RBM25, RBPJL, REP15, RESF1, RHOH, RPL14, RPL22, RPL3, RPL4, RPL6, RPL7, RPL9, RPLP0, RPS27A, RPS3A,
RPS4X, RPS5, RPS9, RRAGA, RSKR, RTBDN, RTL1, SAT2, SEC22A, SELENOT, SEPTIN2, SERPINE1, SFPQ, SFXN4, SIRT5, SLC24A5, SLC25A17, SLC25A21, SLC44A3, SLC44A4, SLC66A3, SMC2, SMC6, SNX16, SPATA4,
SPPL2A, SRP72, SRPX2, STX19, STYK1, SUPT16H, SV2B, SWT1, TAC4, TADA2A, TAF15, TANGO2, TCTA, TEDC2, THG1L, THOC6, THPO, TIGIT, TK1, TMEM250, TMEM59L, TMIGD3, TOM1L1, TP53, TRMT1,
TTC33, TTC5, TUBA1A, TUBA1C, UPF3B, USP34, VGLL4, VIM, ZFAND1, ZFHX4, ZNF326, ZNF791, ZSCAN26

Set: GSE77178_5_v_3_ccnd1_mouse
( ex) replicate strain c56bl/6 gender male age 3 months activity exercise ccnd1 wt skeletal muscle stem cells vs (ko) replicate strain c56bl/6 gender male age 3 months activity exercise ccnd1 ko skeletal muscle stem cells (RummaGEO, )
Study: GSE77178
Link: https://rummageo.com/term-search?q=GSE77178
